Organism: Homo sapiens
Source: Harmonizome dataset LINCS L1000 CMAP Signatures of Differentially Expressed Genes for Small Molecules
Set type: small molecule perturbation
Association: gene-small molecule associations by differential expression of gene following small molecule perturbation
Measurement: gene expression by L1000 assay

Increased expression (50):
1060P11.3, ADGRG2, AKR1B1, AKR1C1, AKR1C2, ANKRD10, C1QB, CD163, CD52, CDKN1A, CEP15, CLU, COL5A2, CTSL, CXCL13, DNAJB1, EIF5A, FOSL1, G3BP1, GADD45A, GCLM, HBB, HBEGF, HERPUD1, HMOX1,
HSPA1A, IFRD1, IGKV1-5, INPP1, JMJD6, KRT14, KRT6A, MAFB, ME1, MIR22HG, NAMPT, NR0B1, PFKFB3, PHLDA1, PMAIP1, PPIF, PRNP, PTN, SAT1, SELENOP, SFN, SIK1, SLC7A11, SLC7A5, SQSTM1

Decreased expression (18):
ACTG2, ANXA4, CCNF, CDKN2A, CRIP2, DPP4, ENO1, GATA2, IMPA2, ITGA6, LITAF, NREP, PIK3C2B, PLK1, RGS2, RNF128, SLC3A1, SOX4

Gene list: BRD-K06765193_(E)-2-(1H-Benzoimidazol-2-yl)-3-(5-nitro-furan-2-yl)-acrylonitrile BRD-K06765193_HT29_6.0_h_10.0_um
